Organism: Homo sapiens
Source: Harmonizome dataset LINCS L1000 CMAP Signatures of Differentially Expressed Genes for Small Molecules
Set type: small molecule perturbation
Association: gene-small molecule associations by differential expression of gene following small molecule perturbation
Measurement: gene expression by L1000 assay

Increased expression (55):
- ALDOC (aldolase, fructose-bisphosphate C)
- SULT1C2 (sulfotransferase family 1C member 2)
- DHCR7 (7-dehydrocholesterol reductase)
- ALDH1A1 (aldehyde dehydrogenase 1 family member A1)
- IDS (iduronate 2-sulfatase)
- PLAC8 (placenta associated 8)
- DDIT4 (DNA damage inducible transcript 4)
- APOD (apolipoprotein D)
- GPNMB (glycoprotein nmb)
- RRAGD (Ras related GTP binding D)
- FDFT1 (farnesyl-diphosphate farnesyltransferase 1)
- AKR1B1 (aldo-keto reductase family 1 member B)
- SC5D (sterol-C5-desaturase)
- MECOM (MDS1 and EVI1 complex locus)
- SERPINE2 (serpin family E member 2)
- ITM2A (integral membrane protein 2A)
- VIM (vimentin)
- MVP (major vault protein)
- RARRES1 (retinoic acid receptor responder 1)
- CYP51A1 (cytochrome P450 family 51 subfamily A member 1)
- CCNG1 (cyclin G1)
- SORL1 (sortilin related receptor 1)
- TCTN1 (tectonic family member 1)
- HMGCS1 (3-hydroxy-3-methylglutaryl-CoA synthase 1)
- ASAH1 (N-acylsphingosine amidohydrolase 1)
- BHLHE41 (basic helix-loop-helix family member e41)
- CD44 (CD44 molecule (IN blood group))
- SEMA5A (semaphorin 5A)
- VGLL4 (vestigial like family member 4)
- SUSD4 (sushi domain containing 4)
- MDFIC (MyoD family inhibitor domain containing)
- FDPS (farnesyl diphosphate synthase)
- CDH6 (cadherin 6)
- SERPINE1 (serpin family E member 1)
- PAX8 (paired box 8)
- 1060P11.3
- SLC7A11 (solute carrier family 7 member 11)
- MAX (MYC associated transcriptional regulator X)
- FADS1 (fatty acid desaturase 1)
- G0S2 (G0/G1 switch 2)
- LGALS3 (galectin 3)
- EFS (embryonal Fyn-associated substrate)
- SPARC (secreted protein acidic and cysteine rich)
- BNIP3L (BCL2 interacting protein 3 like)
- SULT1A1 (sulfotransferase family 1A member 1)
- SCD (stearoyl-CoA desaturase)
- AKR1C1 (aldo-keto reductase family 1 member C1)
- UCP2 (uncoupling protein 2)
- TMEM255A (transmembrane protein 255A)
- MSMO1 (methylsterol monooxygenase 1)
- SYK (spleen associated tyrosine kinase)
- SQLE (squalene epoxidase)
- TFAP2B (transcription factor AP-2 beta)
- HEY1 (hes related family bHLH transcription factor with YRPW motif 1)
- UCHL1 (ubiquitin C-terminal hydrolase L1)

Decreased expression (50):
- ARPP19 (cAMP regulated phosphoprotein 19)
- BIRC5 (baculoviral IAP repeat containing 5)
- BZW2 (basic leucine zipper and W2 domains 2)
- CAV1 (caveolin 1)
- CCNA2 (cyclin A2)
- CDC20 (cell division cycle 20)
- CDC25B (cell division cycle 25B)
- CDK1 (cyclin dependent kinase 1)
- CHEK2 (checkpoint kinase 2)
- CKS1B (CDC28 protein kinase regulatory subunit 1B)
- CKS2 (CDC28 protein kinase regulatory subunit 2)
- COL3A1 (collagen type III alpha 1 chain)
- DCN (decorin)
- DLGAP5 (DLG associated protein 5)
- DPT (dermatopontin)
- ENPP2 (ectonucleotide pyrophosphatase/phosphodiesterase 2)
- GRWD1 (glutamate rich WD repeat containing 1)
- GZMB (granzyme B)
- HOPX (HOP homeobox)
- IGFBP4 (insulin like growth factor binding protein 4)
- IGHD (immunoglobulin heavy constant delta)
- IGHM (immunoglobulin heavy constant mu)
- IGKC (immunoglobulin kappa constant)
- IGKV1-5 (immunoglobulin kappa variable 1-5)
- IGKV3-20 (immunoglobulin kappa variable 3-20)
- IGKV4-1 (immunoglobulin kappa variable 4-1)
- IGL (immunoglobulin lambda locus)
- IGLJ3 (immunoglobulin lambda joining 3)
- IGLL3P (immunoglobulin lambda like polypeptide 3, pseudogene)
- IGLV2-23 (immunoglobulin lambda variable 2-23)
- IGLV3-19 (immunoglobulin lambda variable 3-19)
- JCHAIN (joining chain of multimeric IgA and IgM)
- JMJD6 (jumonji domain containing 6, arginine demethylase and lysine hydroxylase)
- KLF10 (KLF transcription factor 10)
- MAGEA3 (MAGE family member A3)
- MAGEA6 (MAGE family member A6)
- MELK (maternal embryonic leucine zipper kinase)
- NPY (neuropeptide Y)
- PCP4 (Purkinje cell protein 4)
- PHLDA1 (pleckstrin homology like domain family A member 1)
- PLK1 (polo like kinase 1)
- POSTN (periostin)
- PPIC (peptidylprolyl isomerase C)
- PTTG1 (PTTG1 regulator of sister chromatid separation, securin)
- SELENBP1 (selenium binding protein 1)
- TOP2A (DNA topoisomerase II alpha)
- TPSAB1 (tryptase alpha/beta 1)
- TPSB2 (tryptase beta 2)
- TSPAN4 (tetraspanin 4)
- ZMYM2 (zinc finger MYM-type containing 2)

Gene set: BRD-A90451247_KU-60019_HEPG2_24_h_10_um
